Gene set: Bisphenol A 6623 human GSE17624 sample 2663
Species: Homo sapiens
Database: Enrichr library Drug Perturbations from GEO
Study: GSE17624
Set type: genes differentially expressed after treatment with a drug or compound
Resource: http://www.ncbi.nlm.nih.gov/geo/

Up-regulated or higher (323):
AARS1, ABHD3, ACBD3, ADAM17, ADGRG1, AIDA, AMZ2, ANP32B, ANXA3, ARCN1, ARF4, ARG2, ARL1, ASNS, ATF3, ATF4, ATG101, ATP6V0B, BCAS2, BET1, BEX2, BEX5, BLVRB, BOD1, BOLA2,
BRD2, BTG1, BUD31, C12orf57, C6orf62, CALR, CALU, CANX, CBX4, CCDC59, CCNB1IP1, CCNH, CCNI, CD55, CDKN1B, CEBPB, CEBPG, CHCHD10, CHCHD2, CHGA, CIAO2B, CLDN7, CLGN, CLIC4, COPB1,
COX7A2L, CPE, CRELD2, CYP1A1, CYP1B1, CYSTM1, DAD1, DDIT3, DDIT4, DDX21, DERL1, DIABLO, DNAJA3, DNAJB11, DNAJB9, DNAJC3, DPM1, DYNLT3, ECH1, EEF1B2, EEF1E1, EIF1, EIF2B2, EIF2S2, EIF3D,
EIF3H, EIF3I, EIF3M, EIF4EBP1, EIF4H, EIF5, EMG1, ENOPH1, EPB41L4A-AS1, ERFE, ERH, ERP29, ESRP1, ETFA, EXOSC8, FDFT1, FTH1, FTH1P5, FTL, FYTTD1, GADD45A, GAR1, GARS1, GAS5, GCLC,
GCLM, GDF15, GFPT1, GHITM, GLRX2, GNAI3, GNG5, GNL2, GNL3, GOLGA4, GOLGA5, GOLT1B, GORASP2, GOT1, HACD2, HERPUD1, HES6, HLA-C, HSP90B1, HSPA13, HSPA5, HSPA9, HYOU1, IARS1, ID1,
ID3, ID4, IDH1, IER3, IFRD1, INHBE, INSIG1, ISCU, JTB, JUND, KCMF1, KDELR2, KIF5B, KRT10, LAMP3, LCN2, LGALS3, LOC100129361, LONP1, LOX, LTAP1, MAGEA2B, MAGEA3, MAGEA6, MAL2,
MALAT1, MANF, MAP1B, MAP1LC3B, MAP2, MAPK6, MARS1, ME1, MKNK2, MMADHC, MORF4L1, MSMO1, MTHFD2, MTPN, MYDGF, NARS1, NBPF10, NBPF11, NBPF14, NBPF15, NCKAP1, NDEL1, NDRG1, NDUFAB1, NDUFAF2,
NEU1, NFE2L1, NFIL3, NIBAN1, NOL7, NUCB2, NUPR1, NUS1, OCIAD2, OSTC, P4HB, PDCD10, PDIA4, PDIA6, PEG10, PFDN2, PFN2, PHGDH, PJA2, PLA2G12A, PPIB, PPP1R15A, PPP1R15B, PRDX5, PRNP,
PRRC1, PSAP, PSMC4, PSMD14, PSMD8, PTMAP5, PTRH2, PYCR1, RAB5A, RAB6A, RAB6C, RABAC1, RARS1, RBCK1, RGPD8, RPF2, RPL12, RPL22L1, RPN1, RPP40, RPS13, RSL24D1, RTN3, RTRAF, S100A14,
SARS1, SAT1, SAT2, SCD, SDF2L1, SEC11C, SEC13, SEC23A, SEL1L, SELENOK, SELENOS, SEPHS2, SERP1, SETP4, SH3GLB1, SHMT2, SIAH2, SLC1A5, SLC25A33, SLC35B1, SLC3A2, SLC7A11, SLC7A5, SLPI, SMIM26,
SNHG1, SNHG32, SNHG6, SNHG8, SPCS1, SPCS2P4, SPINT2, SPIRE1, SPP1, SQSTM1, SRP19, SRP54, SRP72, SRPRA, SRPRB, SRXN1, SSR1, SSR3, STK24, STRAP, SUCO, TAF1D, TAF9, TALDO1, TARS1,
TAX1BP1, TCEA1, TES, TGIF1, TIPARP, TMBIM6, TMED10, TMED2, TMED7, TMEM258, TMEM263, TMEM41B, TNFRSF10B, TNPO1, TPD52, TPD52L1, TRIB3, TRMT11, TRMT112, TSPAN13, TVP23B, TXNDC5, TXNRD1, UAP1, UBC,
UBE2M, UBE2S, UCHL3, UFM1, UGDH, UHRF2, UPP1, USO1, VAMP7, VDAC2, VEGFA, WARS1, WDR45B, WIPI1, XPOT, YARS1, YIF1A, YIPF5, YME1L1, YWHAG, ZFAS1, ZNF410, ZNG1A

Down-regulated or lower (277):
ACTB, ACTG1, ACTN4, AJAP1, AMOTL2, ANLN, ANXA2, ANXA2P2, ANXA4, AP2M1, APEX1, ARL4C, ARL6IP1, ARPC1A, ASF1B, ATP1B1, ATP5F1B, ATP5F1C, ATP5F1E, ATP5MC3, ATP5MF, ATP5MG, ATP5MJ, ATP5MK, ATP5PD,
BASP1, BRI3BP, BUB1B, C12orf75, CALM1, CALM2, CAV1, CCDC146, CCN1, CCND1, CD9, CDH3, CDH6, CDK1, CENPW, CERT1, CETN2, CFL1, COA3, COX6B1, COX6C, COX7A2, COX7B, COX7C, COX8A,
CRIP2, CS, CTSV, CUTA, CXXC5, CYB5R3, DAG1, DCAF6, DDX5, DHCR24, DNAJA1, DNALI1, DSP, DYNLL1, DYNLT1, EBPL, EFNB2, EIF4A1, EIF4A3, EMP1, EMX2, ENO1, EPHX1, EZR, FAT1,
FAT2, FGFBP1, FKBP1A, FLNA, FOXJ1, FSTL1, GAPDH, GJA1, GPI, GPX1, GSTO1, GTF2IP1, H2AC19, H2BC12, H3-3B, H3P6, HACD3, HDAC1, HDGF, HIGD2A, HMGB1, HMGB3, HMGN2, HMGN3, HNRNPA1L2,
HNRNPA3, HOXB6, HOXB7, HSP90AA1, HSP90AB1, HSPA2, HSPA8, HSPB1, HSPE1, IDH2, IFITM2, IFITM3, IGFBP2, IGFBP3, IGFBP7, IL1R2, IVNS1ABP, JUP, KHDC1L, KPNA2, KRT18, KRT19, KRT8, LAMA5, LAPTM4B,
LASP1, LDHA, LGALS1, LOC100505650, MAGED1, MAL, MARCKSL1, MCM2, MCM3, MEIS1, MEOX1, MEST, MGST2, MICOS10, MSX1, MT-ATP6, MT-CO1, MT-CO2, MT-CO3, MT-ND2, MT-ND3, MT-ND4, MTCH1, MYH10, MYH9,
MYL6, MYOF, NAA38, NCOA4, NDUFA1, NDUFA13, NDUFA3, NDUFB1, NDUFB2, NDUFB4, NDUFB5, NDUFS5, NDUFS6, NEDD8, NELL2, NMU, NONO, NPTN, NUSAP1, OAT, OGDHL, PARK7, PAX8, PCLAF, PCNA,
PET100, PFN1, PGAM1, PGK1, PGRMC1, PKM, PLK2, PLS3, PLXNB2, PODXL, POLR2L, PPA1, PPIA, PPIF, PPL, PRC1, PRDX1, PTDSS1, PTPRO, PTTG1, QARS, RAB34, RAN, RBMX, RBX1,
RNASEK, RPL13A, RPL23A, RPL24, RPL34, RPL7A, RPS15, RPS18, RPS26, RRM2, S100A10, S100A13, S100A2, S100A4, S100A6, SACK1D, SDC4, SEMA4B, SKA2, SLC26A2, SLC34A2, SLC39A10, SLC39A8, SLIRP, SNRNP25,
SNRPD2, SNRPD3, SNRPF, SNRPG, SOD1, SOX4, SRSF2, STC1, STRA13, STX18, SUMO2, SUMO4, TACSTD2, TAGLN2, TGFBR2, TMBIM4, TMEM14A, TMEM98, TMPO, TMSB10, TNNC1, TPI1, TPM1, TPM4, TRIM43B,
TRMT5, TSPAN1, TUBA1A, TUBA1B, TUBA1C, TUBA4A, TUBB, TUBB3, TUBB4B, TUBB6, TXNIP, TYMS, UBA1, UBE2C, UCP2, UFC1, UHRF1, UQCR10, UQCRFS1, UQCRH, VCL, VDAC3, WDR54, YWHAQ, YWHAZ,
ZIC2, ZWINT
